Set: cantharidin-3075
Species: Homo sapiens
Database: Harmonizome dataset CMAP Signatures of Differentially Expressed Genes for Small Molecules
Set type: small molecule perturbation
Association: gene-small molecule associations by differential expression of gene following small molecule perturbation
Measurement: gene expression by microarray

Increased expression (100):
ACTA1, ACTC1, ACTN2, ALDH8A1, ALDOB, AMPD1, ARC, ATF3, ATP1B1, BAMBI, BAZ2A, C1S, CCDC181, CDK5R1, COL2A1, CSPG5, DDN, DDO, DHX34, DRC3, DSPP, DUSP1, EFNB2, EFNB3, EGR1,
EGR2, EIF5, EMC3, ERBB3, FGF18, FGF9, FOS, FOSB, GEM, GLB1L, GLDC, GP6, GPLD1, GREM1, GRK4, GUCY1A1, H4C8, HBEGF, HMOX1, ID2, IER2, IGF2BP2, IL11, IL19, IL1R2,
JUN, KLF4, KLF5, LDHC, LOC647070, LRRC23, LRRTM2, MAP4, MBP, MEP1B, MGP, MIR9-1HG, MOBP, MYOM2, NOP14-AS1, NR4A2, NR4A3, PADI2, PAWR, PDE4C, PLA2G4C, PLK2, PLK3, POM121L9P, PPARA,
PPP1R10, PPP2R2B, PRPH, PSMD5, PTGER3, RDH5, RND1, RPL13P5, RUNX1, SCGB1D1, SCUBE2, SEMG1, SPOCK2, ST8SIA3, TAC3, TENT5C, TEX14, TJP1, TNIK, TRA2B, TUBB2A, TXK, VAMP1, ZNF137P, ZNF750

Decreased expression (96):
- ANP32A-IT1 (ANP32A intronic transcript 1)
- AREL1 (apoptosis resistant E3 ubiquitin protein ligase 1)
- ARL6IP1 (ARL6 interacting reticulophagy regulator 1)
- ASAP1-IT1 (ASAP1 intronic transcript 1)
- C8orf44 (chromosome 8 putative open reading frame 44)
- CCL4 (C-C motif chemokine ligand 4)
- CCRL2 (C-C motif chemokine receptor like 2)
- CCZ1B (CCZ1B vacuolar protein trafficking and biogenesis associated)
- CD14 (CD14 molecule)
- CD151 (CD151 molecule (Raph blood group))
- CDCA4 (cell division cycle associated 4)
- CDIPT (CDP-diacylglycerol--inositol 3-phosphatidyltransferase)
- CDK1 (cyclin dependent kinase 1)
- CDK6 (cyclin dependent kinase 6)
- CDKN1B (cyclin dependent kinase inhibitor 1B)
- CEBPA (CCAAT enhancer binding protein alpha)
- CENPC (centromere protein C)
- CEP152 (centrosomal protein 152)
- CEP295 (centrosomal protein 295)
- CHAC1 (ChaC glutathione specific gamma-glutamylcyclotransferase 1)
- CHPF2 (chondroitin polymerizing factor 2)
- CHST10 (carbohydrate sulfotransferase 10)
- CLN6 (CLN6 transmembrane ER protein)
- CREB3 (cAMP responsive element binding protein 3)
- CYSLTR1 (cysteinyl leukotriene receptor 1)
- DIABLO (diablo IAP-binding mitochondrial protein)
- DIDO1 (death inducer-obliterator 1)
- DUSP11 (dual specificity phosphatase 11)
- EIF2AK3 (eukaryotic translation initiation factor 2 alpha kinase 3)
- EPM2AIP1 (EPM2A interacting protein 1)
- FBXO5 (F-box protein 5)
- FLCN (folliculin)
- FOXK2 (forkhead box K2)
- FRAT2 (FRAT regulator of Wnt signaling pathway 2)
- FZD2 (frizzled class receptor 2)
- GPR63 (G protein-coupled receptor 63)
- GSTCD (glutathione S-transferase C-terminal domain containing)
- GTF2H2B (general transcription factor IIH subunit 2B (pseudogene))
- GTPBP3 (GTP binding protein 3, mitochondrial)
- GUSBP3 (GUSB pseudogene 3)
- HERPUD1 (homocysteine inducible ER protein with ubiquitin like domain 1)
- HMGA2 (high mobility group AT-hook 2)
- ITGA5 (integrin subunit alpha 5)
- KIFAP3 (kinesin associated protein 3)
- KPNA2 (karyopherin subunit alpha 2)
- LOC100127972
- LOC100272216
- LRRC37A3 (leucine rich repeat containing 37 member A3)
- LYPLA2 (lysophospholipase 2)
- MBTD1 (mbt domain containing 1)
- MCAT (malonyl-CoA-acyl carrier protein transacylase)
- MGC12488
- MRPL17 (mitochondrial ribosomal protein L17)
- MXD3 (MAX dimerization protein 3)
- N4BP2L2-IT2 (N4BPL2 intronic transcript 2)
- NCSTN (nicastrin)
- NDST2 (N-deacetylase and N-sulfotransferase 2)
- NEAT1 (nuclear paraspeckle assembly transcript 1)
- NFKBIE (NFKB inhibitor epsilon)
- NGRN (neugrin, neurite outgrowth associated)
- NOL12 (nucleolar protein 12)
- NPIPB3 (nuclear pore complex interacting protein family member B3)
- NR1H2 (nuclear receptor subfamily 1 group H member 2)
- PAFAH1B2 (platelet activating factor acetylhydrolase 1b catalytic subunit 2)
- PEX11B (peroxisomal biogenesis factor 11 beta)
- RBL1 (RB transcriptional corepressor like 1)
- RBM23 (RNA binding motif protein 23)
- RNF139 (ring finger protein 139)
- RRAS (RAS related)
- RSRP1 (arginine and serine rich protein 1)
- RUFY2 (RUN and FYVE domain containing 2)
- RUNX1-IT1 (RUNX1 intronic transcript 1)
- SETD1B (SET domain containing 1B, histone lysine methyltransferase)
- SH2D3C (SH2 domain containing 3C)
- SLC16A4 (solute carrier family 16 member 4)
- SLC61A1 (solute carrier family 61 member 1)
- SNHG3 (small nucleolar RNA host gene 3)
- SP1 (Sp1 transcription factor)
- STBD1 (starch binding domain 1)
- SUZ12P1 (SUZ12 pseudogene 1)
- TLCD3A (TLC domain containing 3A)
- TM2D3 (TM2 domain containing 3)
- TMEM115 (transmembrane protein 115)
- TMEM185B (transmembrane protein 185B)
- TNFRSF1A (TNF receptor superfamily member 1A)
- TNFSF14 (TNF superfamily member 14)
- TOLLIP (toll interacting protein)
- TOPBP1 (DNA topoisomerase II binding protein 1)
- TRIB1 (tribbles pseudokinase 1)
- TTC17 (tetratricopeptide repeat domain 17)
- UBXN6 (UBX domain protein 6)
- VPS37A (VPS37A subunit of ESCRT-I)
- WDR82 (WD repeat domain 82)
- ZNF345 (zinc finger protein 345)
- ZNF529 (zinc finger protein 529)
- ZNF536 (zinc finger protein 536)
